Mopeia/Lassa reassortant 29 (ML29)_human_peripheral blood mononuclear cells (PBMC)_GDS5058_microbe:132
Homo sapiens, Enrichr library Microbe Perturbations from GEO

Study: GDS5058
Set type: genes differentially expressed after infection
Resource: http://www.ncbi.nlm.nih.gov/geo/

Up-regulated or higher (359):
MYO1E, IGHG2, PFKFB4, CHKB-CPT1B, TRIM14, ORMDL3, DBP, CXCL10, TNFSF10, COPG1, MLEC, CD7, RARRES1, MAPK7, DCTN5, SAMD9L, LYPD3, IFI6, LOC729810, UAP1L1, ZNF449, PRR5, LOC101927027, SLAMF1, TOM1,
CDPF1, AEN, IFITM2, ZNF532, AHRR, MGLL, CXCL13, ZNF621, TRIM22, GPAT4, SRGAP2, ZFP14, MX1, EME1, LSM2, USP18, GAA, IFITM1, SLC25A1, ADAR, SNX20, TRAFD1, MBTPS2, GBP1, TMEM160,
RNF19B, CMTR1, IL1RN, SUCNR1, COG4, NCF1, SF3A2, TDRD7, ANKRD22, FOCAD, GBA1, LOC100505584, PHACTR4, NFKB2, ALDH1A1, RNF123, TRANK1, MRTFA, POMT1, ZC3HAV1, RUMY4, CCL8, SHISA5, POLA1, LRRN3,
MX2, DDX60, TAP2, AGAP3, SFMBT2, NEXN, SLCO2B1, CA12, TDO2, PARP9, LOC100133862, ZBTB17, TRIM21, MORC2, SLC27A4, HRAS, PLEC, DOHH, IFI27, PHF11, LOC100506606, NUBP2, ISG20, TIMM50, STOM,
SCO2, IFITM3, LAIR1, MARCHF2, TLE3, ENPP2, LILRA3, IGHM, GEMIN5, RUSF1, HERC2, LILRB2, MT1E, SLC9A9, GMPR, UBASH3A, TRRAP, HESX1, GBP3, PRRC2B, KLRG1, ISG15, RAB37, TNFRSF18, FXYD7,
H1-0, IL4I1, IGHV4-31, CTRL, UBFD1, HAS1, EPHB2, PARP12, OASL, RFNG, HS3ST2, MUCL1, RGL1, NUPR1, ZNF300, NEFH, RTP4, FFAR2, HERC6, STT3A, ERMAP, CHCHD4, NAB2, SECTM1, APOBEC3A,
ZNF202, NEURL4, HSPA1B, CD274, ARHGEF11, LILRA5, MT1HL1, OAS2, IFI44L, FBXL16, LOC100510093, MT1M, NAPA, PNPLA6, LOC100506831, SIGLEC5, RIGI, STEAP3, IFIH1, SERPINB9P1, SNX8, RNF31, ARHGEF10L, CMPK2, TREX1,
UBE2L6, TRABD2A, PIP5K1C, IL18BP, IL15RA, MT1G, LOC100288693, ADORA3, HERC5, CMKLR1, DNM2, TMEM140, TRIM6-TRIM34, BST2, UNC93B1, IRF9, XPO5, ZNF793, IFIT5, ADA, RIN2, LOC646870, BLVRA, TBC1D22A, OAS3,
CENPB, TOR1B, IRAK1, SLC18B1, ADM, AGRN, SERPINB9, ANKFY1, NRDE2, LGALS3BP, VPS33A, TMEM185B, SRM, NAGK, GAS7, DRAP1, CEMIP, MT1X, RUSC1-AS1, RANGAP1, TRPM2, ZNF285, ZBTB3, CTSW, JUP,
CHST13, ZNF682, ZFYVE27, OLIG1, RGS3, ZMAT5, PPME1, MVP, CORO7, GTPBP2, CXCL11, DLL1, STAT2, MT1H, UCKL1, ZSCAN2, NT5C3A, RIOK1, MLKL, LY6E, TJP2, UNC13B, DBNL, NAPSB, LILRB1,
IFIT3, ZNF787, SERPING1, RTL10, WDR81, DYNLL2, APOL2, C3, FLYWCH1, MT2A, ZNF818P, LRIG1, MOV10, TNFAIP6, MIPEP, SLCO4A1, DUSP5, POLR3K, TMEM62, LHFPL2, AXL, MMP1, KLHDC7B, C14orf93, GADD45B,
SIGLEC15, SP110, IFIT1, ASCL2, IFI44, ZBP1, TTC22, MTPN, LRSAM1, GALNT6, LITATS1, IRF7, TMEM229B, RTCB, MVB12A, LOC100272216, FRMD6, EIF2AK2, CD38, ATF7IP2, CHMP6, DNAJC7, BATF2, SELENOP, OTOA,
OAS1, TRIM25, TSPAN33, IFIT2, HELZ2, GCNT2, TRBV7-8, ACTR3B, SIGLEC1, NUCB1, ZNF844, LAP3, KCNE5, RNF213, DTX3L, FJX1, YIF1A, SLAMF7, TNK2, SNRNP40, EPSTI1, LINC00339, TNS3, XAF1, MIR663AHG,
APCDD1, PEAK1, PARP10, RSAD2, SDF2L1, RERE, MTMR11, CSRNP1, ZNFX1, ALDH8A1, DHRS9, HAMP, GCH1, PNPT1, ERMN, MT1F, FBXL15, LOC100507110, OTULIN, SAMD9, RRP7BP, RHBDF2, FBXO6, PDIA4, MARCKS,
ZCCHC2, GTPBP1, IFI35, DHRS12, PHF13, CBR1, ACP3, IL10, PIAS3

Down-regulated or lower (241):
CLK4, STAG3L1, INSM1, TMEM254, FCGR3B, OLR1, TRBV25-1, MGST1, LINC00158, ZNF136, ITGAM, SLC25A40, GAPT, EGR1, TRPS1, SAP30, SH3PXD2B, TMEM170B, NPIPB3, DPAGT1, PLXDC2, BCKDHB, ALOX5AP, KCNJ2, SLC2A13,
GPR160, EFCAB7, GMCL2, CD302, PTGFRN, LOC100134822, F8, CSF2, H2BC7, RDH5, ARHGAP18, PPBP, CENPW, LOC100507486, POMZP3, ZBED11, RASGRF2, ALDH1A2, FCGR3A, ATP2B1, BCL2A1, SIAH3, FAM53A, CALCRL, FAM221A,
TMEM267, CYP1B1, BTLA, SLC38A6, PHACTR1, MGAM, RCC1, ERRFI1, TBC1D9, TBCK, ACYP1, QPCT, LRRK2, KCTD12, CHI3L1, LOC100509635, ZNF431, ZSCAN16-AS1, PGM3, REEP3, RIDA, IL12B, PHF5A, ZNF441, PCGF6,
CCL24, STC1, TFPI2, CCDC47, HMGB3P1, GCFC2, NDUFAF7, EGLN1, COCH, EDN1, LTN1, C1RL, FTX, SLC44A1, SPON2, VNN1, LOC100288985, ZNF593, TRPT1, LOC100507039, TLR5, USP9Y, RNASE6, HMOX1, ZC3H10,
KL, RBM26-AS1, RNF125, C17orf100, LOC100288781, THTPA, EDNRB, BAIAP2, DNER, RPL23AP7, PTPRK, ZNF503, TMEM186, ACO1, MALAT1, GPRIN3, SLC7A5P2, GEM, UBE2D1, NT5DC2, COL23A1, F3, WDR5B, ZNF426, RMDN2,
LYZ, SERPINI1, CHMP4B, CARD9, AP2B1, HLA-DRB3, CCNT1, CEP162, BTBD19, CXCL5, RNASE2, ECT2, PTPRM, HCG11, LOC100505937, DENND1B, P2RY1, ZBED6, SCARNA17, TRMT2B, MS4A4A, GPAT3, CCDC146, MIS18BP1, SNAI1,
CCDC126, ZNF79, LTA4H, SNX16, SLFN11, LOC145474, CES1, CLLU1, PTGES, VSIG4, BABAM2-AS1, LPCAT2, C10orf143, RIC8B, NXPE3, KLHL24, RGPD1, SIGLEC10, NKTR, SDHAF3, CD1D, ADAMTS6, RIT1, CARF, NHS,
LOC101928710, BRK1, DPYD, CENPQ, SNORA28, DCAF16, FAR2, COL4A2, ATP2B1-AS1, SDHAF4, CLEC5A, PRELID3B, MRC1, DCSTAMP, LOC100127972, VCAN, ACSL4, SPRY2, KCNJ15, AVPI1, ATP8B1, VPREB3, KIR2DL2, REV3L, TULP4,
FBP1, CXCL6, LOC400464, SH3BP4, TNFSF15, NR4A1, LRRC69, SLC35A3, LOC284513, P2RY14, SCPEP1, DLEU2, LOC100506130, ADGRG1, PCOLCE2, METTL25, RAB5C, RPS10, SLC25A53, DHRS3, FOS, ACP5, CEP290, HIRA, FPGT,
POLR2J2, PFN2, CEBPZOS, ANKRD36, RETSAT, C1orf54, IL18, NAALADL1, HLA-F-AS1, SMIM30, TUBGCP5, TMEM88, JCHAIN, GLIPR1, LCORL, ATG4C
